# OVOL2 KO MOUSE GSE53923 CREEDSID GENE 1486 DOWN

Organism: Mus musculus (genes given as human orthologs)
Source: ChEA3 benchmark signatures
Content: genes that go down after a single transcription factor is knocked out, knocked down or overexpressed (GEO study)

Genes (216):
ACTL6A, ADGRA3, ANXA3, ANXA5, AP1AR, ARHGDIA, ARPC1B, ASF1B, ATP5IF1, ATP5MC1, AURKB, B2M, BANF1, BASP1, BUB1, BUB1B, CACYBP, CANX, CCNA2, CCNB1, CCNB2, CCND1, CCND2, CCNY, CD44,
CD79B, CDCA7, CDK1, CDK2AP1, CDK4, CHSY1, CKS1B, CKS2, CLDN4, CLU, CMAHP, CNN2, CNOT9, COL17A1, CORO1C, CRIP1, CRISPLD2, CSE1L, CTSE, CXCL13, DCTD, DNMT1, DYNLL1, DYNLRB1, ECT2,
EFTUD2, EHD3, EIF3B, EMB, ENO1, EXOSC8, EZH2, FERMT1, FFAR4, FGB, FGG, FXYD5, GABRP, GAPDH, GLYCAM1, GOLIM4, GPX2, GRB14, GSTA4, H1-1, H1-5, H19, H2AC1, H2AC15, H2AC21,
H2AC25, H2AC4, H2AC7, H2AZ1, H2BC1, H2BC14, H2BC3, H2BC6, H2BC7, H2BC8, H2BC9, H3C10, H3C11, H3C2, H3C3, H3C6, H4C1, H4C12, H4C14, H4C16, H4C2, H4C3, H4C4, H4C6, HMGB2,
HMGN2, HSP90AA1, HSP90B1, HSPB1, HSPD1, HSPE1, IL33, ISOC1, JPT1, JPT2, JUP, KIF23, KLF5, KPNA2, KRT19, KRT6A, LAMB3, LARGE2, LGALS7, LMCD1, LMO4, LSM12, LSM8, MCM2, MCM4,
MCM5, MCM7, MEST, MIF, MIR675, MKI67, MLF2, MOXD1, MRPS21, MT1A, MT2A, NCAPH, NDUFS7, NRG1, NUCKS1, NUTF2, OSTC, PCNA, PCP4, PDGFA, PDIA4, PLK1, PLP2, PLRG1, POLR2F,
PREP, PTBP1, PTGES3, RAC1, RACGAP1, RAD18, RANBP1, RFC4, RNF126, RPL41, RRM1, RRM2, S100A6, SACK1B, SAT1, SCARNA17, SDC1, SEMA3B, SEPTIN11, SERINC2, SERINC3, SERPINB10, SERPINB11, SERPINB5, SET,
SGO2, SIGMAR1, SINHCAF, SLC6A15, SLC7A5, SMC4, SNAI2, SNRPE, SOSTDC1, SOX9, SPRR1A, SRSF2, ST8SIA6, STMN1, SV2C, SYTL2, TAGLN2, TECR, TENM4, TICRR, TINAGL1, TMPO, TMSB10, TPM4, TRIM17,
TSPAN18, TTYH3, TUBA1B, TUBA1C, TUBA8, UBE2C, UHRF1, UPK3A, USP1, USP18, VCAN, WDR1, WNT5A, YBX3, YWHAE, YWHAH
